Organism: Homo sapiens
Source: Enrichr library RummaGEO DrugPerturbations 2025
Set type: genes differentially expressed after treatment with a drug or compound
Resource: https://rummageo.com/

Up-regulated or higher (1200):
AADACL4, ABCA7, ABCB11, ABCC10, ABHD11, ABO, ACAA1, ACAA2, ACADS, ACCS, ACD, ACOT1, ACOT11, ACP2, ACSM1, ADAM10, ADAM28, ADAMTS13, ADCK5, ADCY8, ADGRB1, ADGRE2, ADGRF5, ADPGK, ADSS1,
AGAP3, AGPAT2, AGPAT3, AGRN, AK1, AK4, AK8, AKAP1, AKAP13, AKR1A1, ALDH2, ALDH3B2, ALDH5A1, ALDOC, ALKAL1, AMACR, AMBRA1, AMIGO2, AMN, AMOTL1, AMTN, AMY1B, AMY1C, ANGEL1, ANKDD1B,
ANKRD42, ANKRD9, ANKS1A, AOAH, AP1G2, AP1M2, AP4S1, AP5B1, AP5M1, APBA1, APCDD1, APEX1, APLNR, APMAP, APOBEC1, APRT, AREG, AREL1, ARHGAP44, ARHGAP5, ARHGAP8, ARHGAP9, ARHGEF10L, ARHGEF3, ARHGEF5,
ARK2N, ARL10, ARMCX5, ARPIN-AP3S2, ARRDC1, ARSA, ASAH1, ASPNAT, ASRGL1, ATG9B, ATP10B, ATP11A, ATP2C2, ATP5F1A, ATP5MJ, ATP6AP1, ATP6AP2, ATP6V1D, ATP9A, ATP9B, ATRAID, AVL9, AXIN1, B3GNT3, B3GNT6,
B3GNT7, B3GNT8, B4GALNT3, B4GALT3, BACE1, BAG5, BAHCC1, BAIAP2L1, BAZ1A, BAZ2B, BCL10, BCL11A, BCL2L11, BCL6, BCL9, BCOR, BEST1, BIRC7, BMAL1, BMP2, BPHL, BRD1, BRD3, BTBD6, BTBD7,
BTC, C16orf89, C19orf18, C1GALT1C1, C1orf198, C1orf210, C1RL, C8orf33, CABLES1, CACFD1, CACNA1H, CACNA2D3, CAMSAP3, CAPN1, CAPN12, CAPN5, CASK, CASP8, CCDC170, CCDC187, CCDC33, CCDC88B, CCDC90B, CCNDBP1, CCNI2,
CCNK, CCPG1, CCS, CCSER1, CCZ1B, CD151, CD164L2, CD22, CD276, CD37, CD81, CDC42BPB, CDC42EP5, CDC50B, CDH15, CDH19, CDH23, CDK18, CDKL5, CDKN2A, CDKN2B, CEACAM1, CEACAM6, CEACAM7, CEP170B,
CFAP263, CFAP46, CFAP92, CFI, CFLAR, CHADL, CHD6, CHEK2, CHI3L2, CHID1, CHKA, CHMP1B, CHMP2A, CHMP4B, CHURC1, CHURC1-FNTB, CIB1, CIPC, CISH, CLDN10, CLDN12, CLDN4, CLDN7, CLEC1B, CLIC5,
CLMN, CMBL, CMTM4, CMTM8, CNDP2, CNGA1, CNKSR1, CNN2, CNNM4, COCH, COG7, COLEC10, CORO1B, CORO2A, COX18, COXFA4L3, CPAMD8, CPLX1, CPM, CPNE4, CPSF1, CRAMP1, CRPPA, CRTAC1, CRYL1,
CSK, CSNK1G1, CST2, CST4, CSTB, CTDP1, CTF1, CTIF, CTNNBIP1, CTSC, CTSF, CTSH, CTSO, CTTN, CUX1, CWC15, CXCL16, CXCL17, CYB561D1, CYB5A, CYP2A7, CYP2B6, CYP4B1, CYRIB, DAB2IP,
DAD1, DAPK2, DAPP1, DBNDD1, DCAF5, DCTN5, DCUN1D1, DDR1, DEFB4A, DEFB4B, DENND2B, DENND2D, DENND6B, DEPTOR, DGAT1, DGLUCY, DHCR7, DHFR2, DHRS7, DHRS9, DLGAP4, DMKN, DMRTA1, DNAJC16, DNAJC4,
DNAJC5, DNASE2, DOCK11, DOCK6, DOK5, DPEP1, DPP7, DPY19L1, DRC7, DSCAM, DSG2, DTD2, DUSP16, DYM, DYNLL2, EAPP, EDEM2, EEF1A2, EFNA5, EFNB2, EFR3A, EGFL7, EHF, EI24, EIF3F,
ELAC1, ELMO3, ELOF1, ELP2, EME2, EMID1, ENDOD1, ENTREP1, EOLA1, EPB41L1, EPCAM, EPHA1, EPHB3, EPPK1, EPS8L1, EPS8L2, EPS8L3, ERGIC3, ERO1A, ERRFI1, ERV3-1, ESRP1, ESRRA, EVL, EVPLL,
EXD2, EXPH5, EXT2, FA2H, FAAH2, FABP4, FAHD1, FAHD2B, FAM110C, FAM117B, FAM120C, FAM217B, FAM234A, FAM3A, FAM78A, FANCF, FAT2, FBXO3, FBXO32, FBXO34, FBXO4, FBXO41, FCGBP, FCGR2A, FCGR2C,
FCGRT, FGD3, FGD6, FGF11, FIGNL2, FITM2, FKRP, FLVCR2, FMO4, FNDC3B, FOXA1, FOXO1, FRAT1, FRMD8, FSTL4, FTH1, FUCA1, FURIN, FUT2, FUT8, FZD5, FZD8, FZD9, FZR1, G3BP2,
GAA, GAB2, GALC, GALNT1, GALNT12, GALT, GARIN5A, GATA6, GDE1, GDF15, GDPD5, GDPGP1, GGACT, GGT7, GID8, GJB3, GLB1, GLB1L, GLI4, GLOD5, GLUL, GLYAT, GLYATL2, GMDS, GMIP,
GMPR2, GNG7, GOLM1, GOLM2, GOLPH3, GON7, GPBP1L1, GPC3, GPHN, GPR87, GPRC5C, GPRC6A, GPX4, GRHL2, GRINA, GRK2, GRM3, GRN, GSAP, GSDMC, GSDMD, GSKIP, GSTA4, GSTA5, GSTM1,
GSTP1, GSTZ1, GTF2IRD2B, GUF1, H1-0, H1-10, H1-2, H2AC11, H2AC19, H2AC6, H2BC21, H2BC26, H2BC4, H2BC5, H3-7, H3C13, H3C7, H4C15, H6PD, HABP2, HADH, HAS3, HDAC5, HDHD2, HDHD3,
HELZ2, HEPHL1, HEXA, HIF1A, HINFP, HIP1R, HLA-C, HLA-DMA, HLA-DRB3, HMGCS2, HNF1B, HNMT, HNRNPH2, HOMER2, HOMEZ, HOOK1, HOOK2, HOPX, HOXA3, HOXD4, HPN, HS3ST1, HS6ST2, HSBP1L1, HSD11B2,
HSH2D, HSPB7, HYAL2, IER3IP1, IFNAR2, IFNGR2, IFT140, IFT70A, IGBP1, IGSF3, IGSF9B, IL13RA1, IL20RB, IMMP2L, IMPACT, INAVA, INPP5D, INTS14, IP6K2, IQANK1, IQSEC2, IRF2BPL, IRGQ, IST1, ITGA9,
ITIH4, ITM2B, IVL, JMJD8, JUND, KCNB2, KCNC3, KCNK1, KCNK5, KCNK9, KCTD21, KDF1, KDM4A, KDM5B, KDM6B, KIAA0319L, KIAA0513, KITLG, KLC3, KLHDC2, KLHDC7A, KLHDC9, KLHL24, KLHL9, KLK6,
KNDC1, KRABD1, KRABD5, KRTCAP3, KYAT3, L3MBTL3, LAD1, LAMC2, LDAF1, LDLRAD4, LEMD3, LENG9, LGALS9, LGMN, LHPP, LIPH, LMNTD2, LMTK2, LNX2, LONP1, LPIN2, LRATD2, LRG1, LRP10, LRP5,
LRRC10B, LRRC3, LRRC56, LRRC61, LYN, LYRM1, LYSET, LYZ, LZTS3, MACC1, MAF1, MAGEF1, MAML3, MAN1A1, MAN1C1, MAN2B2, MAN2C1, MANEAL, MAP10, MAP3K11, MAP3K9, MAP7, MAPK1IP1L, MAPKAPK3, MAPRE2,
MARCHF2, MARCHF6, MARCKSL1, MARK2, MARVELD3, MAX, MBD1, MBIP, MBOAT2, MBTPS1, MBTPS2, MEIS2, METTL9, MEX3C, MGST2, MIDN, MIF4GD, MIMS2, MINDY1, MIPOL1, MISO1, MKNK2, MMACHC, MMP10, MMP24OS,
MMP28, MOAP1, MOB3A, MOCS3, MOGAT2, MPG, MPND, MPP3, MPP7, MPPE1, MPZL2, MPZL3, MROH1, MRPL49, MS4A8, MSI2, MSLN, MST1R, MTA1, MUC1, MVP, MX2, MYBPH, MYC, MYCBP2,
MYD88, MYH10, MYLIP, MYO1D, MYO5B, MYO5C, MYRF, N4BP1, NADSYN1, NARS1, NBDY, NCBP2, NCF4, NCK2, NDNF, NDUFB1, NEK9, NEO1, NFATC1, NFATC4, NHERF2, NIM1K, NIPSNAP2, NKX1-2, NKX2-1,
NLRP1, NLRX1, NOL4L, NOP9, NOTCH3, NPBWR1, NPIPB15, NPTN, NR3C2, NRIP1, NSF, NTF4, NUBPL, NUDT22, NUDT8, NUMB, NUTM2E, NYAP2, OCEL1, OCIAD1, OPLAH, OR2A7, ORMDL3, OSBPL2, OTUB2,
OTUD5, OXA1L, PACS2, PARM1, PATJ, PATZ1, PCDH1, PCDHA3, PCDHA4, PCGF3, PCK2, PCMTD2, PCNX1, PCP4L1, PCSK6, PCSK7, PDCD6, PDE7A, PDGFD, PDIA4, PDK4, PDPK1, PELI1, PER3, PEX39,
PFKFB3, PGAP3, PGLS, PGM2L1, PHF20L1, PHF21B, PHF8, PHLDA3, PHLPP1, PHOSPHO1, PIAS1, PIERCE1, PIGN, PIGY, PIK3C2A, PIK3C3, PIK3IP1, PIK3R3, PIP4K2C, PIP5K1C, PITPNM1, PITX2, PKHD1, PKP3, PLA1A,
PLAAT3, PLAAT4, PLAT, PLCXD1, PLEKHG1, PLEKHN1, PLIN2, PLPP6, PLSCR1, PLTP, PLXNB1, PLXNB2, PNKD, PNMA8A, PNPLA4, POC1B-GALNT4, POLI, PON2, POU2AF3, POU5F1B, PPA2, PPARG, PPCS, PPFIA3, PPM1A,
PPM1L, PPP1CA, PPP1R13B, PPP1R16A, PPP1R1B, PPP1R26, PPP1R3D, PPP2R5B, PRDM2, PRG2, PRKAB1, PRKCD, PRKCH, PRKCSH, PRKD2, PRMT2IP, PRMT6, PROM1, PROM2, PROX1, PRR5, PRRT1B, PRSS3, PRSS8, PSD4,
PSEN1, PSKH1, PSTPIP2, PTAFR, PTGFRN, PTGR2, PTK2, PTPN3, PTPRA, PYURF, QNG1, R3HDM4, RAB11FIP4, RAB15, RAB1B, RAB26, RAB38, RAB40C, RAB43, RAB4B, RAB6B, RABAC1, RABGAP1L, RABGGTA, RABL2A,
RABL2B, RALGAPA2, RALGDS, RALGPS1, RAPGEF5, RASA4B, RASSF7, RBBP8NL, RBM18, RBM4, RBM47, RBPMS, RDH10, REEP6, RELA, RELCH, RERE, RGS14, RHBDF1, RHOU, RIMKLA, RIN3, RINL, RIPK3, RNASE1,
RNASE12, RNASET2, RNF103, RNF111, RNF121, RNF138, RNF141, RNF43, RNF44, RNPEPL1, RPH3AL, RPL10A, RPL13A, RPL15, RPL17-C18orf32, RPL37, RPL8, RPL9, RPLP2, RPRD1A, RPS11, RPS13, RPS29, RPS4X, RPS6KA2,
RPS9, RSBN1L, RTN3, RTN4RL1, RUNX1, S100A13, S1PR2, SACK1B, SACK1H, SAMD12, SAMD15, SAV1, SCAMP2, SCAMP4, SCGB2A1, SCNN1A, SCRT1, SDC4, SDF2, SEC14L3, SEL1L3, SELENON, SELENOW, SEPHS2, SERGEF,
SERPINB5, SERPINF2, SESN3, SETD3, SEZ6L2, SFT2D2, SFTPD, SGK3, SH2D3C, SHARPIN, SHKBP1, SIAE, SIAH1, SIDT1, SIK3, SINHCAF, SIX4, SKAP2, SLC12A7, SLC16A9, SLC25A45, SLC25A6, SLC27A1, SLC27A2, SLC30A9,
SLC34A2, SLC35C1, SLC37A1, SLC37A3, SLC37A4, SLC38A10, SLC38A5, SLC39A11, SLC39A9, SLC43A2, SLC44A4, SLC44A5, SLC45A4, SLC49A4, SLC4A1, SLC52A3, SLC5A1, SLC66A2, SLC66A3, SLC6A14, SLC6A8, SLC9A3, SLC9A8, SLCO2A1, SLFN5,
SLPI, SLX1A, SMAD4, SMIM10L2B, SMIM14, SMPD1, SNN, SNTB1, SNX18, SNX19, SNX33, SORD, SOS2, SOWAHB, SOX4, SPATA2L, SPATA46, SPATS1, SPATS2L, SPINK1, SPINT1, SPINT2, SPRING1, SPRR1B, SPRY1,
SPSB3, SPTB, SPTBN2, SRC, SRI, SRSF8, SSBP3, SSH3, ST14, ST3GAL1, ST6GAL1, ST6GALNAC1, ST6GALNAC4, ST6GALNAC5, STAP2, STARD10, STAT6, STIM1, STING1, STK11, STOM, STON2, STPG3, STRN3, STXBP2,
SUSD6, SYK, SYNJ2BP, SYT7, SYTL5, TACSTD2, TAF10, TBC1D10C, TBC1D13, TBC1D30, TBKBP1, TBX4, TEAD3, TECPR2, TEP1, TGFB1, THNSL2, THTPA, THUMPD1, TIGD2, TIMM10B, TINF2, TK2, TKFC, TLCD1,
TLR5, TLX1, TM4SF18, TM7SF2, TM9SF1, TMC4, TMC5, TMC6, TMCC1, TMED10, TMED4, TMEM102, TMEM106B, TMEM125, TMEM134, TMEM141, TMEM165, TMEM176A, TMEM176B, TMEM181, TMEM184A, TMEM185A, TMEM216, TMEM230, TMEM238,
TMEM260, TMEM38A, TMEM42, TMEM53, TMEM59, TMEM63B, TMEM87B, TMEM8B, TMEM9B, TMLHE, TMPRSS4, TMTC2, TNF, TNFAIP2, TNFRSF18, TNFRSF21, TNFSF11, TNFSF13, TNNI1, TNNT2, TOGARAM1, TOP1, TOP1MT, TP53I11, TP53INP1,
TRAF7, TRAPPC6A, TRAPPC9, TRIB1, TRIM10, TRIM15, TRIM31, TRIM38, TRIM55, TRIM56, TRNP1, TRPC4AP, TRPM4, TRPS1, TRPT1, TRPV4, TRUB2, TSC22D3, TSG101, TSHZ1, TSHZ2, TSNARE1, TSPAN1, TSPAN13, TSPAN15,
TSPAN3, TSPAN31, TSPAN6, TSPAN8, TSTD1, TSTD2, TTC12, TTC22, TTC5, TTC9, TTLL11, TUBGCP6, TUT7, TXNL1, TYW1B, UBQLN2, UBXN1, UCK1, ULK3, UNC119, UPRT, USP20, USP27X, UTS2, VAMP8,
VANGL2, VAV1, VAX2, VDAC2, VGLL4, VPS13C, VPS26B, VPS28, VPS37B, VPS37D, VSTM2L, VTI1B, VWA1, VWA5A, VWA7, WDR24, WDR70, WDR86, WFDC10B, WFDC13, WFDC2, WWTR1, XRRA1, YBX2, YIF1A,
YLPM1, YPEL2, YPEL5, YY1, ZBTB1, ZBTB25, ZBTB33, ZBTB35, ZBTB42, ZBTB44, ZBTB48, ZBTB7C, ZC3H3, ZCCHC2, ZDHHC13, ZDHHC24, ZDHHC4, ZDHHC9, ZFAND5, ZFAND6, ZFAT, ZFP41, ZFTRAF1, ZFYVE21, ZIK1,
ZKSCAN1, ZMYM2, ZNF117, ZNF19, ZNF195, ZNF229, ZNF24, ZNF250, ZNF267, ZNF28, ZNF285, ZNF3, ZNF331, ZNF362, ZNF396, ZNF398, ZNF41, ZNF440, ZNF513, ZNF516, ZNF517, ZNF518A, ZNF532, ZNF549, ZNF552,
ZNF564, ZNF568, ZNF581, ZNF592, ZNF606, ZNF609, ZNF618, ZNF622, ZNF623, ZNF627, ZNF629, ZNF630, ZNF646, ZNF688, ZNF701, ZNF710, ZNF75D, ZNF761, ZNF813, ZNF816, ZNF829, ZNF875, ZNRF2, ZSCAN2, ZSCAN32

Down-regulated or lower (1174):
GLDC, TRPC4, TLN2, EPHA2, USP37, EEF1AKMT2, SLIT2, TMPRSS4, ZMAT1, GPAT4, KCNIP3, SUZ12, ARHGAP22, CDT1, CERS6, WAPL, RAB23, SDHB, MDH1, GAR1, FJX1, ABL2, CEP170, CMKLR2, SRPX,
ADAMTSL4, C12orf75, SUSD5, TBC1D1, CNRIP1, FOXO3B, DDX1, BDNF, PRIMPOL, MAP3K3, ZNF695, FMNL1, RAB34, H2AC4, BCAR3, CKB, WASHC4, MAP1B, FBL, HHIP, NUDT6, TAF7, ABCA3, COL4A2, SLC6A15,
GLRX3, COL7A1, SH3TC2, GARS1, SLF2, IGF2BP2, PSMB4, CDC50A, CCDC25, SLC39A14, STAM, TPM1, PGAP1, PECR, FBF1, YARS1, RCN3, UVSSA, SMAD5, EXOSC8, HTR1B, MRFAP1, SLC3A2, SLITRK4, TWIST2,
NHP2, PTGES2, MMS22L, FN3KRP, RNF212, OASL, CKAP2, C4BPB, POPDC1, PFKP, SLITRK5, COX8A, ADAMTSL1, NSD2, WWC2, ARSL, ADAM9, EIPR1, MYEF2, CPVL, PLGRKT, GRIK4, CCT2, AFG2A, KRT14,
LRRC59, ATXN7L1, ASPM, TLE4, R3HCC1, SLC25A21, CADM3, VIM, SFXN1, ZNF418, FRMD4A, NHLRC2, TFAP2A, RPL7L1, KIF20B, SMARCD1, FXYD5, GAB3, EHD1, COQ10A, SYNCRIP, OXTR, UBE2D2, NBPF8, DDX47,
EIF3D, VPS33A, RHOBTB2, CEP97, FCHSD2, POLR1E, C1QTNF2, CDC16, NEXMIF, C8orf48, PRPF8, CD38, TENM2, OAS2, ITGA11, DRAM1, MARCHF1, WBP11, RACGAP1, SAR1A, DUSP4, PTPN23, TMEM255B, CACYBP, CUTA,
ZNF83, RGS7, AXL, YME1L1, ENO2, MTR, PSMC5, TPM3, LSM3, NBPF20, LRRC2, SYNE3, TPR, TOE1, DCLRE1A, ZNF268, USP5, PSIP1, POMK, TMEM237, TUBB2A, TCERG1, MTMR9, AP1M1, ATP6V1C1,
MTDH, DHDDS, ATP6V0E2, TTLL7, SNRNP48, GFM2, BRD9, IGFBP7, RIC1, COPS7A, ODAD2, HPCAL1, ERI1, THY1, CDC25B, NDUFS4, MRGPRF, CACUL1, ANTXR1, ADGRE1, LRRC63, LIMS1, OR2T8, PHB2, PPP2R2A,
LAP3, PDCD11, ZSCAN23, RAP1GAP2, CAPRIN2, LHX4, KRT39, PPP3CA, TRPA1, PGR, WWC1, WDR11, TAC4, PROC, LEF1, LIMS2, SKA2, POLDIP2, MGP, TMPRSS3, NAP1L3, MAMLD1, SYDE1, MYH9, LYRM7,
VXN, PALS2, TIAL1, GAS6, AK5, DKK3, KCTD9, SETDB2, SGCB, SOAT2, CORO1C, MAP3K7, CLTB, LRRC49, CD34, PRR11, LRRFIP2, MTCL1, KRTAP11-1, CNTRL, RAB32, FAM229B, L1CAM, DCTD, SLC22A4,
TNFAIP1, TGFB1I1, AGTR1, SEC22C, TUBB6, DISC1, MOCS1, TRERF1, CLIP4, MAP3K14, MINDY3, SCML2, VDAC3, ABCC2, ZBTB38, MNS1, PRKAR2A, TSLP, CDC5L, FBN2, PGAM4, TMEM71, ANGEL2, MRPL51, ASNS,
VEGFC, TNS1, SMARCA1, RECQL, WASHC3, MX1, STAMBPL1, ARHGEF10, IFIT5, LLGL1, AP1S2, COPZ2, PDE4D, FBXL7, MT1E, FAM43B, COL11A1, ADAM12, NHS, NMT1, CNTROB, PARD3, ARHGEF7, LIN7A, GLRB,
CDCA2, PLCB4, DESI2, ACD, HDX, NME7, AMDHD1, RBM22, AMPH, ARMCX2, ERCC6, TTC1, EVC, OSBP2, GTF2H2C, C8orf58, NFATC2IP, PDLIM2, NMT2, AJUBA, DPP9, LY75-CD302, TRABD2A, PRRC2A, GYG2,
TEAD4, ERCC8, ELP6, HTRA1, ANKRD28, LBR, PRKD3, ZNF711, PRDM4, AKT3, KIAA1549, ATP5F1C, TMEM14B, PLEKHA5, RIC8B, PTGFR, APBB1IP, CHAF1B, CTNNAL1, CAVIN1, SNX3, ATN1, POLH, RUSC2, SACS,
C6orf118, DLC1, STAC, SNX14, ANXA6, PTBP1, AVPR2, TGFBR3, ZYX, SENP6, KAT2B, PRDM5, PCGF6, ADIPOR2, HSPB8, ECD, STARD8, RIMS2, RPS6KA6, FAM110B, RWDD1, DES, TMPO, CCNC, ATP5F1B,
DAXX, PFDN1, ANK2, QTGAL, ZNF395, MFF, CCDC88A, SUSD2, SMN2, RFLNA, WDR17, TMEM14C, KIF11, SPAG1, WT1, MRPL19, OSBPL6, DEK, DPCD, DZIP1, NUDCD2, GYPC, DAZAP1, POLR3B, MRPS16,
EFEMP1, SLC20A1, IL7, NAV1, RIMKLB, MAP7D3, CDR2L, KCTD20, ZNF714, MGME1, ENO1, TAF3, CCDC138, FAM171A1, PUS7L, MEI4, CENPO, SSH1, CD248, CDC73, GSTO1, PSMF1, ARSJ, SEC61A2, SPATS2,
CSPG5, ATP6V1B2, ABRAXAS2, TTK, CUL4A, MTX3, ITGBL1, KLF17, LOXL2, NBPF10, HROB, LTF, PHAX, TXN2, DUSP12, AASS, WASF1, MXRA5, DSE, IDH3B, CALCA, ING3, CCDC74B, EDARADD, HMSD,
TRIM7, ZFPM2, SRGAP2C, EPSTI1, CCT4, NDUFA2, RANBP10, S1PR5, KIAA1586, PRKAG2, PLK2, SEMA3F, CACNA2D1, PYDC1, EBNA1BP2, HARS1, EPHA3, SNRPE, RNF182, MRPS7, GBE1, MRPL43, EN1, TBC1D31, COX7A2,
PCDH10, PLBD1, SUV39H2, MRPL15, FASN, DHFR, ADSL, IPO8, PMVK, ASPSCR1, CCDC112, AKIRIN2, DDX23, SLFN11, DENND5B, RAB9B, AMOTL2, AIDA, ARHGAP21, CHMP7, ANKRD52, RAET1E, FLNA, POC1A, RASA3,
XTBD1, ZNF778, CYB5R2, ARHGAP17, EIF3A, ADARB1, RCSD1, CHN1, RAI1, CD44, PPP2R2D, GRB10, THOC3, CHST11, CD302, RORB, PNMA2, UPF3A, STK4, P3H2, WRN, MPV17, CARD10, PRXL2A, NSD3,
AREG, TAF5, TREX1, BDP1, SEPTIN7, RPA3, PRKAR1A, FYN, PSG7, MACIR, CAMLG, PSMD5, OGG1, CKAP5, TATDN2, JAZF1, ENSA, MRPL18, EPB41L3, HMGB2, SHC1, TXLNG, ESYT1, ARL6IP6, PLCL2,
EPX, ASAP2, PARP1, ELAVL2, SP8, VGLL3, PPP1R3B, DNPEP, LSM1, TMEM106C, PCDH17, MAPK8, COMMD3-BMI1, PTN, ALYREF, CCDC77, ECM1, CHCHD4, CFH, RNF144A, MLLT10, RSU1, COQ3, JAKMIP3, PPP2R5D,
TWIST1, PIP5K1A, DST, GRK6, LPAR6, DCBLD1, TRIM26, AARS1, USP36, BASP1, EEIG2, SLC27A6, WSB2, KCNT2, IMMT, TLR4, STX6, TUB, NUDT1, SHLD2, DMBT1, LSM11, S100A4, TNFAIP8L2-SCNM1, COL4A1,
KCNE4, KIRREL1, TAF9, GRAMD1B, WIPF1, TMTC3, LIX1L, FMNL3, TDRP, FSD1L, NPY1R, ASB8, MRPL38, NBPF26, PAPPA, SPARC, ERAL1, ATP8A2, BLTP3B, TOMM34, RASGEF1A, HINT1, AFAP1, HRNR, PMEPA1,
MSH2, FAT1, LNX1, DNAJC1, C10orf90, TENM3, RFC5, PITRM1, KIFC3, PRIM2, WDR35, LPAR1, CYB5R4, HECW1, KCNIP1, REV3L, LRP12, CSGALNACT1, CCDC9, POLR2D, UCK2, TMEM18, PDE7B, TMEM220, ECI2,
GTF3C6, NOL7, MASTL, SMC3, CLMP, TRIM59, HACD1, RAD18, KCNQ5, AARSD1, EXOSC10, MSTO1, TMEM45A, ITGB1BP1, TLN1, TUSC3, THBS1, STYXL2, ATP5MK, NVL, PSMD4, FBXL13, EMC1, SV2A, LARS1,
ARTN, CCDC50, ARMCX1, NKX3-1, ERICH1, CSTF2T, RNF4, CCDC93, PSMC3, KCTD10, CLDN11, PDE8A, UBXN2A, HDGFL3, XPO7, NXPE3, ABLIM3, LRIF1, MKRN2, SCN8A, FSTL1, SUPV3L1, ANKRD33B, KDELR2, CEP20,
GLO1, DNAJB12, BUD23, SGCE, NDUFB8, PABPC4L, SLC30A8, RPUSD3, ENY2, PBX3, MGAT5B, RORA, IFI44, MPHOSPH9, NDUFA9, RECK, HMGN5, MMP1, CEP85, RRP12, CLIC4, TEX30, GAS1, MSL3B, CDH13,
DLL1, ZNF438, TRPC1, MICU3, PTPN12, DOCK5, MCMBP, ADRA1B, UBE2E3, FGD1, NBPF1, ITGA6, PRKCE, SFSWAP, EXOSC1, CKAP4, NOL9, POTEF, MED24, SHMT2, TRMT2B, DFFA, SAP30BP, PDE8B, ANAPC4,
SLC25A28, SNRPC, HAS2, NTNG2, SLC26A2, CEP43, SAE1, CRISPLD1, MICA, CSF2RA, RPP30, CFAP251, PARD3B, HENMT1, STK10, FIGN, MRPL9, COPS8, LDHB, LAYN, CDK12, BOD1, MRPL13, GORAB, SMYD2,
NANOS3, CENPH, ARL4A, AP2B1, GFRA1, SLC2A3, GGT5, STK25, TRIM44, GMNN, BDH1, NFIX, KPNA5, NEGR1, C11orf87, GATA2, GSDME, HLA-B, POLE, MAP3K20, NXPH2, CRIM1, NECAP1, SEC23IP, CDC123,
AIFM2, ELK4, SEMA3C, ANXA5, CNOT7, KATNAL1, FOXN3, PTPRD, ZNF37A, ELP3, RSAD2, UACA, COX20, CPQ, SART3, PFN2, DDX18, FGF13, SERBP1, UQCC6, IDH2, KCNJ8, JADE1, EDRF1, NTAN1,
PSMB6, FHL2, WDR37, GATA3, MRPL40, CAPN6, KPNB1, SEMA7A, CPZ, ACBD7, SEMA6A, SAMHD1, DKK1, YWHAE, NCAPD2, ACTN4, TCF7L1, JMJD6, RBBP7, PLCB2, FAF2, COPS5, ISL1, INPP5F, TMA16,
PRR33, CELF2, OXER1, BCCIP, CEP44, COL12A1, CLSTN1, LRFN5, GBP4, NUDT15, ORC3, IKBKB, ARHGAP25, ZDHHC2, EXOSC9, LDOC1, ITPR1, RARS2, GGH, MCAM, WDR46, TMEM74, FAM13B, DARS2, DTNBP1,
GNG11, GSTT2, PDCD5, ARHGAP19, USP32, PHF10, SORBS3, CTBP2, GPR63, ZIC5, FLII, CRTAP, NUAK1, CRB2, RPS26, FBLL1, LRRC40, ANAPC1, PSMD9, CD200, VTA1, KATNA1, NT5DC3, SERTAD4, TTPA,
TACC1, TRAF3IP2, CALD1, PIR, ZWINT, BUB3, CDH2, HMCES, MIURF, CISD1, EMP3, ZC4H2, DOK7, SBDS, NOPCHAP1, SUGT1, TIMP2, ERLIN1, PEAR1, IGDCC4, CMIP, CHPT1, B3GALNT1, ASB1, NRCAM,
ZSCAN12, CDK6, CDC27, AFAP1L1, UHRF2, RAP2A, COL4A5, FBLN1, NOTCH2NLR, FBXO5, BTAF1, USP13, SLCO1B3, ARPC2, ARL6IP4, GBX2, CCRL2, CLIC1, TFAM, CADPS2, FOXD1, PRKD1, PTCD2, PURA, DNER,
LOC102724428, RFC4, FAR2, ARHGAP10, UIMC1, LYPD3, EPDR1, CDC23, GLT8D2, RAB42, SENP1, INSYN2A, IKZF5, FMOD, PCM1, ATP5MC3, VDAC1, MICB, SPC24, TPI1, CCBE1, POGLUT2, CHD1L, KRT5, NUP153,
IRX2, NCAPH2, DTD1, MYBL1, CWC22, GNB4, DPYSL2, GSTT2B, TENT5C, F2R, MOCS2, MMP12, XCR1, ADH5, HLX, JAK2, CCAR2, FNTA, PDZD4, NFIB, PDE10A, ZBTB18, PWP1, TSLIG3A, H4C15,
DRAP1, MPP3, PCBP3, MAGED4, MTNR1A, EXOG, NOLC1, TAF1A, FCMR, SLC16A10, HEATR1, PSMB9, CEP57L1, TNKS2, MT1M, COTL1, GOLT1A, PPP1CC, FOXL2, KIFBP, RUFY2, NRG1, KIF5B, SCARF2, DACH1,
PIK3AP1, INTS7, HERC5, IARS1, CASP8AP2, NQO1, AS3MT, RTL3, MTSS2, IFIT1, TRAM2, DUSP7, PFKM, PTTG1, GXYLT1, BCAT1, TMSB10, PLD5, PRIM1, ASCC3, NUP37, TSPAN14, SPOCK1, CLK4, DOCK1,
NRG2, FAM169A, RIOK2, CEP152, LYRM2, FRMD6, FSBP, HDDC2, AATF, PRELID1, HSPA9, DCLK2, PLCD3, GOLGA7, EPAS1, OR5AN1, MTO1, STEAP1B, DISP2, DOCK2, TUBGCP2, RPF2, MECOM, ZEB1, RIPOR1,
NUMBL, CYP2U1, NT5C3B, CENPQ, LHFPL6, EFTUD2, CBX1, ABT1, FAM107B, AOX1, SLC16A2, ITGA4, GLE1, MMP16, PPP2R2C, MCTP1, CHIC1, PSG4, CUTC, MATN2, POLR3A, STAT5B, IRAK1BP1, RAB8B, SND1,
MRPL37, DNAJC9, HDAC7, AVPI1, DDX50, UBE2Z, CAMSAP2, NAP1L1, NPM1, MTREX, SOX18, VPS26A, ARHGEF28, EPB41L2, KHDRBS3, MBD4, SLC9B2, NDUFB9, BUD31, SEPTIN8, SSBP1, FLRT2, MRPL41, TTI2, IKBIP,
SOX7, SPAG9, H2BC4, ERGIC1, RARS1, F3, SDK1, BMS1, RIPOR3, CCN3, PPHLN1, CDC40, ASH2L, WASHC2A, ABI2, RLIG1, EXT1, TRIML2, SH3BGRL, MDC1, APPL2, NDUFAF2, MLH1, ADI1, IPO11,
TNFSF18, ENTREP3, MT1A, GJA5, GNPDA1, ANKLE2, PLEKHA2, KRT80, GNAL, ROBO1, PFN1, USP1, FGF12, CLIP2, TMTC1, CLIP3, MOK, PDE1C, MSRB3, TFDP1, SH3GL3, PCMT1, ALPK2, SF3B4

Set: GSE239844 11 V 10 CRIZOTINIB HUMAN
Study: GSE239844
